Silenced gene: KDSR
Species: Homo sapiens
Database: CM4AI KOLF21J CRISPRi Gene Perturbation Atlas, Harmonizome

Up-regulated genes (222):
FCGR3A, ARHGAP15, S100P, TRIM40, RHOXF2B, GATC, ENTHD1, OR5A1, THBS4, HLA-DQA2, BECN2, LIMS3, TAF1L, TGM2, CPSF4L, TNFSF10, RD3, OR10AG1, HIRA, VCX3B, ASB10, GATA2, LAMA1, TEX13C, OR2AJ1,
TAS2R13, MCCC1, MFAP5, RNF34, DOCK10, MUSK, KLHL24, RIPOR1, TTC24, SPTBN5, ITGAL, FSCN3, KLRF1, ERLN, OR5H14, SCG2, GABRR1, COLQ, MYH1, ICAM4, RNASE9, XKRX, THSD8, HSF4, RPL39,
CBX6, BARHL2, LOC124901449, CELA2A, NCMAP, CDKN2A, PSKH2, HOXD1, SMIM23, P2RX6, TAF9, ADAMTS14, GPR35, NT5C1A, DPEP2, FGF6, CSAG1, PGA5, CHRDL2, MAP3K7CL, NEU4, FYB1, TYR, ETV4, PRSS57,
LMOD2, SLC68A1, RPE65, ISX, GNG5, NLRP10, SLC22A16, GALNTL5, ST18, CPHXL2, LY6H, ZNF91, CALHM3, LILRA6, SPRR2F, DLL4, FAM221A, RBX1, KHDC3L, TRPC7, SPATS1, EYA1, MUC17, CSF2, PAX2,
ZSCAN18, EXD2, FAM186A, CCHCR1, LTA4H, RAD23B, TSPYL1, ZFC3H1, GRXCR2, PCDHA2, GSDMA, PC, ZFR2, C2orf15, MORC1, IKBKE, NPY2R, IL10RA, ARL14EPL, IFT70A, GOLGA8N, APOL6, RRAD, SLC46A2, ACVRL1,
MYO5B, CAPSL, GNB1, DENND2B, ATXN7, CPN2, AK1, KANK4, ANKRD62, SIM1, REELD1, AVPR1B, EMX2, LY6K, ULBP1, PPP1R14D, MSLN, UCP1, MYO16, HLF, CCBE1, WDFY4, PITX2, RBP4, CNTN6,
TMEM235, RDH13, SLC6A13, GNL1, C22orf31, RIIAD1, GJD4, AVPR2, VXN, TRPM1, CAPZA2, H2BC3, OAF, GOLGA6D, YWHAE, RHAG, FBXO39, AQP1, TMEM45B, MAGEB17, AQP3, ERAP2, MAB21L1, TTC9B, EDN1,
NEUROD1, DPPA4, PDE1B, CFHR3, CYSLTR1, LACTBL1, OR7C1, DCAF16, OR6B1, CDK13, C5AR2, ANKRD40CL, DDIT4L, CLXN, ITIH2, SPDYE9, GJA3, GPR6, LOC124900192, THNSL2, ARMH2, ZAR1L, VWA7, WDR26, DKK1,
ZNF878, INSRR, TMEM212, CCIN, MILR1, MAG, ICAM2, UBA3, RAB32, SKAP1, RGS13, VCPIP1, TDRD9, NPR3, PROP1, ARMS2, SFTA2, MCHR2, SLC43A2, ADGRB1, ABCF3, LRRC43
